MAPK14_knockout_13_GDS2693
Homo sapiens, Enrichr library Kinase Perturbations from GEO

Study: GDS2693
Set type: genes differentially expressed after knockdown, knockout, mutation or overexpression of the named gene
Resource: http://www.ncbi.nlm.nih.gov/geo/

Up-regulated or higher (300):
ABCG2, ACAA1, ACAD9, ACAT1, ACAT2, AFF1, ANAPC10, ANTKMT, ANXA2, ARHGEF18, ARL6IP1, ATP1A2, ATP1B1, ATP5PO, ATP6V0E1, ATXN7L1, BAIAP3, BBS4, BBS9, BLCAP, BOLA3, BRWD3, BTBD8, BTNL9, C6orf120,
CAPN10, CARD19, CCDC66, CCN3, CCND2, CDC26, CENPF, CENPO, CENPP, CFAP119, CFAP410, CFAP96, CHEK2, CHRDL1, CHST11, CLCN3, CLN8, CLPTM1, CLPX, CMPK2, CNOT8, CNST, COL4A3, COL8A1, COPE,
CPEB4, CREB3, CREB5, CRIPT, CRLS1, CTNND2, CUTA, D2HGDH, DAAM1, DCAF7, DCDC2C, DCK, DCUN1D1, DDHD1, DECR1, DENND5A, DMRT1, DNAJA4, DOCK5, DPCD, DUSP19, DUSP8, DYNLT3, E2F6, EEF1G,
ELP6, EMC9, EMP3, ENTHD1, ESYT1, ETFA, FAM171A2, FAM184A, FANCF, FBP2, FGF18, FGF9, FHL1, FMC1, FNDC10, FOXN4, FRMPD1, FSD1, FTSJ1, FZD7, GABRA3, GADD45A, GADD45G, GAS7, GCNT3,
GIGYF2, GLRX, GORASP1, GPR153, GPX1, GRHPR, HAPLN2, HCN2, HEPACAM2, HEPHL1, HEXIM2, HSPA13, HSPA4L, HTT, HYAL2, HYCC2, IDH2, IFIT2, ING2, ISCA1, JAM3, JPT1, KCNE5, KCNIP4, KLF6,
KLHL21, KRT17, KRT25, LAPTM4A, LCMT1, LETMD1, LGALS8, LIMK1, LIMK2, LMCD1, LRIT2, LRP2BP, LYRM9, MAP7D2, MARCHF11, MATCAP2, MAU2, MBD2, MBNL2, MPC1, MPRIP, MRI1, MRPL33, MRPL39, MTHFSD,
MYL12B, MZT2A, NALF1, NDFIP1, NECTIN3, NIT2, NLGN1, NME7, NOCT, NPHP1, NTRK3, NUDT1, NUDT14, NUF2, NXPE3, ORMDL3, OSGEP, OSTM1, PAG1, PANX2, PAQR8, PAX3, PCDHB15, PCMTD1, PCYOX1,
PDCD6, PDGFA, PDGFRL, PGAP3, PGLS, PGPEP1, PIK3R1, PIP4P2, PLA2G12A, PLA2G4D, PLAAT3, PLIN3, PNKD, POLH, POLR2G, POLR3K, POPDC2, POU4F1, PPIC, PPM1L, PPT1, PRC1, PRELID2, PRICKLE1, PRNP,
PRPH, PRPSAP1, PSMD5, PTPN2, PTPRN2, PTX3, PYCARD, RAB22A, RAB40B, RAB4B, RAMAC, RASL12, RASSF1, RBMX, RCAN3, RGS10, RGS16, RNF146, RNF150, RNF182, RSPH9, RTN4, RUNX1, RYR3, SAG,
SCIN, SDHAF1, SELENOT, SEPTIN4, SERPINB5, SFXN4, SHISA4, SHISA5, SIAE, SLC1A4, SLC22A25, SLC25A17, SLC25A27, SLC38A7, SND1, SNRNP27, SNX20, SPACA7, SPESP1, SPHKAP, SPSB2, ST3GAL4, ST6GALNAC2, STAMBP, STIMATE-MUSTN1,
STX8, SUCO, SUGP2, SUGT1, SYNE1, TALDO1, TAPBP, TBCB, TBKBP1, TDO2, TECR, TEX101, TEX261, TEX9, TGFBR2, THSD7A, TIFA, TIMM10B, TMEM100, TMEM134, TMEM143, TMEM44, TMEM9, TMPRSS11A, TNRC6A,
TNS3, TP53BP2, TPRG1L, TRAF5, TRIM21, TSPAN13, TSPYL1, TUBB3, TUBGCP6, UNC50, UNC5D, UQCRHL, UTRN, VBP1, VDAC1, VRK3, WDR7, XPR1, YWHAH, ZFAND6, ZFYVE21, ZMIZ1, ZNF276, ZNF32, ZYG11B

Down-regulated or lower (300):
ACBD6, ACCSL, ACTL6A, ACTR3, ADAMTS3, ADCY9, ADGRG5, ADGRV1, ADRB1, AGPAT3, AIRE, ALAS1, ALDH16A1, AMMECR1L, ANKRD54, ANXA9, ARF4, ARHGAP11A, ARK2C, ARMH2, ASCC3, ASXL2, ATF1, ATF6B, ATP5PB,
ATXN3, B3GALT2, BEND7, BET1, BEX3, BMP8A, BRAF, BUB3, C1orf185, CAPNS2, CBFA2T3, CCDC34, CD28, CD40, CD46, CDC45, CDC6, CDCA4, CDYL, CELSR2, CENPE, CENPQ, CFAP107, CFAP70, CHRNA5,
CIP2A, COPZ1, CRLF3, CRYGA, CSNK1A1, CYP4F22, CZIB, DBNDD2, DCAF11, DEK, DESI2, DGKD, DIO1, DMD, DNAJC16, DRC2, DUS2, ECE2, EEF2, EGFL7, EGR3, EI24, EIF2AK4, EIF2S2, EIF3L,
EPHA5, ETS2, EVI2A, EXOC3L2, FAM135B, FAM204A, FAM219A, FBXO4, FGD6, FIGN, FKBP2, FXR2, FXYD5, GABRD, GANAB, GFPT1, GGCX, GJA10, GMFG, GNAZ, GP1BA, GPN1, GREB1L, GRK6, GRSF1,
GTF2E2, GYG1, GZMK, HACD1, HDAC3, HELZ, IL12RB1, IL1RAP, INO80D, INPP1, IPO13, ITK, JADE3, JARID2, KCNJ15, KDM4C, KHSRP, KLHL14, KMT5B, KRCC1, KREMEN1, LAPTM5, LARP1, LDAH, LHFPL3,
LIN52, LOC102723475, LRR1, LRRC34, LRRFIP1, LRRTM2, LTAP1, LYPD5, MACO1, MADD, MAP3K3, MAPK14, MARCHF5, MAST2, MCM4, MED10, MED6, MEPCE, METTL1, MGME1, MIA2, MIER2, MIGA1, MOB4, MRPL11,
MRPS17, MTFR1, MYDGF, MYH9, MYO19, MYO1F, N4BP1, NAA40, NCS1, NDST2, NDUFA12, NECAP1, NEURL1, NGRN, NKPD1, NOTCH1, NRBF2, NRDE2, NSMAF, NSRP1, NUP210, OMP, OPALIN, PABIR1, PABPN1,
PAICS, PANX1, PCDHB2, PDE10A, PDGFB, PDRG1, PEDS1, PEX12, PFAS, PGR, PGS1, PIWIL4, PLA2G2F, PLAUR, PM20D1, PNP, POLB, POLD3, POLR1H, POLR2H, POLR2M, POLR3E, PPP1CB, PRR11, PRR14,
PSMA1, PSTPIP1, PTGIR, PTPN1, PWWP2A, RAB6A, RBL1, REG1A, RIN3, RMDN1, RNASEH1, RNF183, RNF26, RPL12, RPL13, RPL18, RPL35, RPL37A, RPL8, RPLP2, RPS17, RPS27A, RPS29, RPS6KA3, RRAGC,
RRAGD, RUNDC1, SALL1, SEMA4C, SERPINB1, SFT2D1, SFXN2, SGO1, SIL1, SKIL, SLAIN2, SLC35A5, SLC49A4, SNX24, SOS2, SP4, SPINK5, SPPL3, SPRYD7, SRRM4, ST6GAL1, ST7L, STIM2, SUMF1, SUMO3,
SYNJ2BP, TAF4, TARBP2, TARS2, TC2N, TCAP, TENT2, TEX26, TFAM, TIMM44, TK2, TLE1, TLR1, TMA16, TMA7, TOM1L2, TOR1AIP2, TPD52, TRIM24, TRIM6, TRPM7, TSN, TSSC4, TTI2, TTLL11,
TTLL4, TTYH1, TXN2, UBE2J1, UBXN4, UHRF2, UROD, USF2, USP16, USP2, VANGL1, VDAC3, VWA5B2, WAC, WIPF2, WNK4, WWOX, YIPF6, ZBED6, ZDHHC2, ZFP91, ZNF202, ZNF518A, ZNF541, ZNF622
